Organism: Homo sapiens
Source: Enrichr library RNAseq Automatic GEO Signatures Human
Set type: genes differentially expressed between conditions of a GEO RNA-seq study

Up-regulated or higher (250):
ABCA7 ABTB1 ADA2 ADAMDEC1 ADAMTS5 ADGRA2 ADGRE1 ADGRE3 ADGRE4P ADRB2 AGTRAP ANPEP ANXA1 AOAH ARHGAP27 ARHGEF40 ARID5B ARRB2 ASAH1 ASAP1 ASRGL1 ATG16L2 B4GALT5 BPI BST1
BTG1 C11orf21 C1orf162 C3 CACNA2D3 CAPN2 CCR2 CD101 CD14 CD244 CD36 CD84 CD93 CDC27P1 CEACAM4 CEBPD CES1 CFLAR CFP CHI3L1 CICP14 CILP2 CLCN1 CLEC12A CLTCL1
CNR2 CORO2A CPNE2 CPVL CRISPLD2 CSF3R CST3 CTSA CTSD CXCR2 CXCR4 CYBB CYP1B1 DAPP1 DEF8 DGKG DISC1 DMXL2 DNASE2 DYSF EEPD1 ERN1 FCAR FCGRT FGD3
FGR FRMD3 FRY FUCA1 FYB1 GAPT GCNT1 GLIPR2 GPR183 GRAMD1B GRN HAL HDAC4 HIPK1 HIPK2 HK3 HLA-A HOMER3 HP IL10RA IL16 IL31RA IPCEF1 IRF5 IRS2
IRX3 ITGAX ITGB7 KCNE3 KCNJ2 KCTD12 LILRA2 LILRB3 LOXHD1 LRRK2 LYZ MAP3K5 MAPK14 MCEMP1 MEFV MEGF9 MGAT4A MGST1 MLKL MMP25 MNDA MPEG1 MPO MS4A3 MSRB1
MSRB3 MTARC1 MYO10 MYO15B NAIP NAV3 NBEAL2 NBPF19 NBPF9 NCALD NCF2 NCOA4 NEIL3 NFAM1 NFE2 NFXL1 NHSL2 NLRC5 NLRP1 NOD2 NOTCH2 NXPE3 OLIG1 OLR1 OSCAR
OTULINL PADI2 PAQR8 PDE4B PDE4D PDLIM2 PDP1 PECAM1 PILRA PINK1 PIP4P2 PIWIL4 PLAC8 PRAM1 PRG2 PRICKLE1 PRKCA PRKCB PRLR PRUNE2 PSTPIP1 PTAFR PTGER2 RAB32 RAB37
RALGAPA2 RASGRP4 RASSF4 RELL1 RET REXO1L1P RGS18 RHOU RIN2 RNASE2 RNASE3 RNF213 RP11-124L9.2 RP11-403I13.4 RP11-848G14.5 S100A8 S100A9 S1PR3 SAMHD1 SEMA6B SERPINA1 SERPINB1 SERPINB10 SERPINB2 SERPINB8
SESN3 SFXN5 SIGLEC11 SIGLEC14 SIRPB1 SIRPB2 SIRPD SLA SLC22A15 SLC22A4 SLC2A6 SLC36A1 SLC8A1 SLCO3A1 SMARCD3 SORL1 SSH2 ST3GAL6 STARD5 STOX2 TDRD9 TENT5A TET2 TFEC TGFBR2
THBD THBS4 THEMIS2 TLR2 TLR4 TMEM150B TMEM170B TMEM71 TMOD2 TMTC2 TNFAIP2 TNFRSF14 TNFRSF1B TNFSF13B TNFSF14 TOM1L2 TRERF1 TSPAN14 UAP1L1 UTRN VIT ZFYVE28 ZNF438 ZNF467 ZNF703

Down-regulated or lower (250):
FLT3, SENP6, PAICS, SIAH2, DACH1, ACAT2, RRAD, TSR1, MYC, EPOP, JUND, INSIG1, IL12RB2, LINC03040, CEACAM21, SREBF1, PRDX1, PLAUR, NAB2, HLA-DRA, FDPS, PTP4A3, GOLGA8N, SPINT2, PUS1,
CCL5, CNOT6L, COL8A2, JCAD, ALDOC, SQLE, METRNL, SLC1A5, NOLC1, LPIN1, KSR1, BTG2, PPARD, PKDCC, USP22, KCNMA1, IL15RA, RGCC, PDE4A, SYNPO2, PHF10, HOMER1, PEA15, EIF4EBP1, MEIS1,
FLNB, CABLES1, ASS1, ATP10A, VAT1L, KIF21B, ATF4, ITGB5, IFRD2, ADCY3, MAK16, WWC1, STOM, YARS1, CLIC4, VEGFA, ZNF286A, NCS1, DUSP14, IFIT2, TWNK, DACT3, AXL, DHCR7, PSAT1,
MAT2A, LDHA, SLC7A1, INHBA, XBP1, DUSP7, TUBA1A, SLC2A3, NOL6, GRB10, PLD6, FSCN1, TNFAIP3, GGT5, AIG1, CMAHP, PTK2, LIMA1, CERCAM, CCT2, SEPTIN6, DENND11, RP11-495P10.9, SATB1, SARS1,
DNAJC1, ALDH1A3, WNT10B, STON1, MTHFD1L, CHAC1, SCD, PSPH, SDC2, JPH2, SLC7A2, DDX21, P4HA1, MATK, SLC27A2, NCAM2, AGPAT5, EGR3, DHCR24, MEST, S1PR2, SLC3A2, FADS2, BHLHE40, PFKP,
GOLGA8Q, NOP2, SPIN4, BCAT1, RHOBTB3, PIM1, EPX, DKC1, ENPP2, IL3RA, PCK2, EZR, NSMF, ARPC5L, SPATA13, ADAMTS14, DDN, SKIDA1, SOCS2, SEPTIN5, HSPA8, ALDH1L2, VDAC1, TEC, ASPNAT,
JAG2, EFNA5, MARS1, LYAR, RFTN1, MTHFD2, HELZ2, ARRDC4, HIVEP3, DPYSL2, PUS7, ICAM1, CCND2, HSPD1, TRIM16, SHOX2, RGS16, HMGCS1, DLL1, PARVB, PHGDH, SLC16A1, CISH, MEF2C, DDIT4,
SLC7A5, RBM17, IL7R, PBX3, TMEM97, IGKC, OPN3, NMUR1, CENPV, BNIP3, GAS6, GEMIN5, LSS, IL2RA, TBC1D4, PLXNA1, IARS1, WARS1, TSC22D3, GPT2, TRIB3, DMWD, FBXO31, VLDLR, WNK1,
SMIM3, GARS1, CAMKK2, CYP51A1, PDGFA, SPON2, IRAG2, TTC28, SHMT2, AQP3, PRNP, SLC6A8, AARS1, CTH, GBE1, REEP3, PHKA1, FASN, TPM4, SLC39A14, CD83, ASNS, C3orf80, CBS, OSM,
ICOSLG, EEF1A2, PCDHGC3, PYCR1, NTRK1, XIRP1, USP31, ZFP36L1, CSPG4, PTPN7, ACACA, KAZN, ADM2, STC2, COL27A1, ENO2, CDKN1A, OCSTAMP, ZNF521, SESN2, BCL2, GATA2, TARS1, TBC1D16, WDR43

Gene set: Combination Menin-Mll1 Inhibition Flt3 GSE149049 3
Study: GSE149049
